# Denervation-Induced Paralysis Whisker Pad GSE121590 1

Organism: Mus musculus
Source: Enrichr library RNAseq Automatic GEO Signatures Mouse
Set type: genes differentially expressed between conditions of a GEO RNA-seq study

Up-regulated or higher (250):
1810010H24Rik, 2310002L09Rik, 3425401B19Rik, A930018M24Rik, Aatk, Abcb4, Abhd14b, AC109138.1, Acadm, Ache, Acss1, Actc1, Adamtsl4, Akap1, Amer1, Anapc5, Ankrd37, Ano5, Apbb2, Apobec2, Arhgap19, Arl3, Armh4, Art5, Asb10,
Asb11, Asb12, Asb14, Asb15, Asb18, Asb4, Atp1b1, Atp1b4, Auh, Bcl7a, Bpifa2, Carns1, Catsper4, Ccdc85a, Cdhr3, Ces1d, Chrna10, Ckmt2, Clcn1, Cldn19, Clvs2, Cmbl, Cntnap2, Coq8a, Crip3,
Crybg3, Cux2, D2hgdh, Ddit3, Dgke, Dguok, Dhrs7c, Dmac2, Dnaaf4, Doc2g, Gpt, Drp2, Dusp15, Edar, Eepd1, Egln1, Eif4e, Eno3, Entrep1, Evc, Evc2, Exd2, Fam184a, Fbxl12, Fer1l6,
Fgf1, Fgf6, Fhl3, Fhod1, Fitm2, Fn3k, Frat2, Fsd2, Fxyd7, Gbp10, Gcdh, Gm10032, Gm43302, Gm5702, Gmpr, Gpr157, Grb14, Gys1, Hadh, Hdac5, Hdac9, Hhatl, Idh2, Idh3a, Il15,
Il16, Kalrn, Katnal2, Kbtbd13, Kcna7, Kcnc1, Kcnj2, Kcnn2, Kcnq2, Kif19a, Kif1b, Kif28, Klhdc1, Klhl33, Klhl38, Ldhb, Lenep, Lmcd1, Lpl, Lrig1, Lrrc30, Lrrc39, Lrrc3b, Lrrc52, Lsmem1,
Lynx1, Map2k6, Mapk10, Mapkapk5, Mccc2, Mcrip2, Mdh1, Me3, Mgst3, Mkrn2, Mlf1, Mn1, Mpz, Mrm1, Mrpl18, Mrpl34, Mtfp1, Mtres1, Mybphl, Mylk2, Myoz1, Narf, Ndufa8, Ndufb10, Nmt2,
Nrep, Nrxn2, Nudt13, Ocrl, Osbp, P2rx6, Pank4, Paqr4, Parp8, Patz1, Pcnt, Pde7a, Pdp1, Perm1, Pfkfb1, Pfkm, Phkg1, Pitpnc1, Plcd4, Plcl1, Plekha4, Pnkd, Podxl2, Prkaa2, Prkag1,
Proser3, Prx, Pstk, Ptp4a3, Pxmp2, Pygo1, Rab3a, Rab40b, Ramp1, Rasgef1a, Rasgrp3, Raver2, Rbm38, Rcor3, Rcsd1, Rgs9bp, Ric8b, Riiad1, Rimklb, Rpa1, Rpl3l, Rtn4, Sall4, Scn4b, Sec14l5,
Sema6c, Serpinb6b, Serpine2, Sesn1, Sgcd, Sh3kbp1, Six5, Slc20a2, Slc27a1, Slc7a2, Slco5a1, Smco1, Smim19, Smtnl1, Snai3, Snrk, Spmip11, Spmip3, Sptbn5, Stk38l, Stum, Synpo2, Tbc1d4, Tcea3, Thra,
Tigar, Timm21, Tmem25, Tmem65, Tmem81, Tmem94, Tomm40l, Tpi1, Trak1, Trpc3, Trpt1, Tuba8, Txlnb, Ube2ql1, Ufsp1, Vamp5, Vegfa, Vegfb, Vps13d, Vwa3b, Vwa7, Wipf3, Ybx2, Zfyve21, Znrf1

Down-regulated or lower (250):
Abcf2, Adamts9, Aebp2, Agpat3, Aif1l, Akap11, Akip1, Akirin1, Akt2, Alpk2, Ampd3, Ankrd1, Ankrd10, Ankrd2, Ankrd23, Arfgap3, Arhgef2, Arpp19, Arpp21, Asb5, Atf3, Atg12, Atl2, Atoh8, Atp13a3,
Atp6v1d, Atp6v1e1, B4galnt3, Bace1, Bag3, Bcl6, Bop1, Btc, Btg2, Bysl, C2cd3, Calm1, Camk2n2, Castor2, Ccdc86, Ccl2, Cd164, Cd82, Cda, Cdk5r1, Cdkn1a, Cdv3, Cgref1, Chrna1, Chrnb1,
Chrnd, Cited1, Cldn2, Creb3, Creld1, Ctsl, Dapk2, Dapk3, Dars1, Dbi, Ddx19b, Ddx21, Dnajc5, DUSP13, Dync1li1, E2f4, Ece2, Eda2r, Efhd2, Egln3, Ehd3, Ei24, Eif4e2, Emc3, Enho,
Eny2, Erfe, Etf1, Fam222a, Fam8a1, Fig4, Fosl1, Foxo1, Gadd45a, Gdf5, Gdnf, GM28285, Gnl3l, Gprc5c, Gramd1b, Hdac4, Hes6, Hmga2, Hsf2bp, Hsp90ab1, Hspb8, Iba57, Impdh1, Impdh2, Ints14,
Ipo4, Irak2, Jun, Kars1, Kif5b, Klhl30, Kmt5a, Kpna1, Kremen1, Krt18, Lbh, Lsm6, Ltv1, Mat2a, Med7, Mical2, Mknk2, Mtch1, Mtor, Musk, Myf6, Myl12a, Myo10, Myo18a, Myod1,
Myog, Naa25, Naa50, Napa, Nars2, Nceh1, Ndrg3, Necap1, Nfe2l2, Nmt1, Nsun4, Odc1, Otog, Parm1, Pcx, Pde4b, Pde4d, Pdpn, Pef1, Peg3, Pex12, Pfn1, Pgam5, Pgap4, Phf10,
Phka1, Pigh, Pitpna, Plekhh1, Pno1, Pold4, Polr1a, Ppp1r15a, Ppp1r27, Prmt1, Psma3, Psma5, Psmb5, Psmd10, Psmd11, Psmd6, Psmd8, Pvr, Rbbp7, Rbm18, Rcan1, Rhoc, Riok3, Rnd1, Rnf185,
Rnf217, RP24-447D19.3, Rras, Rrn3, Rrp12, Rsl24d1, Runx1, S100a8, Samd8, Scamp2, Scn3b, Scn5a, Sdc4, Sdf2l1, Sec24a, Sema4d, Sema6a, Serpinb6a, Setd7, Sgms1, Sh2d6, Skil, Slc18a1, Slc39a1, Slc43a2,
Smad3, Smcr8, Smim7, Spsb2, Srxn1, St3gal5, Stat3, Stbd1, Strap, Surf4, Svbp, Swsap1, Syt12, Tas1r3, Tcp1, Tgfbr1, Ticam1, Timp1, Tmbim4, Tmem64, Tmsb10, Tnfrsf12a, Tnpo1, Tom1, Tpcn1,
Tpd52l2, Tpp2, Trappc10, Trim16, Tsr1, Ttll7, Ttyh1, Tubb6, Tulp4, Ube2g2, Ube2h, Ubl4a, Ubxn4, Ugcg, Uqcc1, Uso1, Vps37c, Wdr36, Wdr41, Wdr55, Zfand2a, Zfp52, Zfp697, Zim1, Zng1

Study: GSE121590
